Organism: Homo sapiens
Source: CM4AI KOLF21J CRISPRi Gene Perturbation Atlas, Harmonizome

Up-regulated genes (290):
ABCA13, ABCA8, ABCB5, ACOT12, ACSM1, ADARB1, ADRB1, ALOXE3, ALPK2, AMER2, AMIGO1, ANGPTL6, ANKRD1, ANXA10, APOH, ARHGAP5, ASB6, ATG2A, ATP1B3, ATP6V0D2, AXIN2, BOLL, BRI3, BTK, BTNL8,
C11orf65, C11orf86, C17orf78, C1orf232, C20orf202, C2orf76, C2orf80, C3orf38, C5AR2, CAPN9, CAPRIN2, CARD18, CBS, CCDC43, CCL5, CCR4, CD22, CD33, CD72, CD8A, CFAP97, CHD8, CHRDL2, CLDN16, CLEC5A,
CLEC7A, CNGA1, COPZ2, COX6A2, COX7A2L, CSTF2, CTSF, CXCL16, CXCR6, CYP2F1, DQX1, DUS1L, DUSP2, DUXB, DYNC2I1, EEF1A1, EIF4E1B, ELMO1, EPHA10, ESR1, FAIM2, FAM131C, FAM186B, FBXO40, FGD3,
FICD, FLI1, GAB1, GABRA1, GABRB3, GAD1, GADL1, GDF6, GDPD4, GHRH, GML, GNG5, GOLGA6C, GOLGA6L4, GPR12, GPR3, GTPBP6, GUCY2F, GYPC, H2AC15, H2AZ2, H3C15, H4C14, HDGF, HEXB,
HHLA2, HINT1, HRH4, HSD17B14, HTRA4, IGIP, IL18RAP, IL21R, IL40, IRF4, ITM2A, KCNG1, KCNJ15, LCN15, LGALS7B, LGSN, LMAN2L, LOC124906010, LONRF2, LPO, LRRC1, LRRD1, LRTM3, MAPK11, MARK3,
MB, MCOLN1, MEIKIN, MFAP5, MORN5, MPDU1, MRPL37, MRPL43, MS4A15, MST1, MYOCOS, MZF1, NABP2, NBPF14, NCBP2L, NCBP3, NDUFB11, NEUROG3, NIPSNAP3B, NKD2, NLRP14, NPR3, NSFL1C, NUP210, OGG1,
OIT3, OLFML3, OR10A3, OR2AG2, OR56A4, OTOF, P2RX2, P2RY2, PAFAH1B3, PASK, PAX7, PCDHB1, PCDHGC4, PCMT1, PDC, PDCD2, PDK4, PEX1, PHOSPHO1, PLCD4, PNMA5, PNMA8C, POTEF, POU5F2, PPAT,
PPP1R14B, PPP1R3G, PROP1, PRR15L, PSEN2, PSTPIP1, PTGER1, RAB6B, RAD21L1, RARB, RASGRF1, RBM20, RBM24, RLN1, RNF112, RPL12, RPL13A, RPL14, RPL23, RPL27, RPL28, RPL29, RPL3, RPL35A, RPL37,
RPL37A, RPL38, RPL4, RPL5, RPL9, RPLP1, RPRM, RPS10, RPS14, RPS15, RPS15A, RPS16, RPS17, RPS18, RPS21, RPS27, RPS3A, RPS7, RPS8, RPSA, RSPH6A, RTBDN, RUNX3, SACK1A, SCNN1D,
SCUBE2, SEMA4B, SIL1, SIM2, SIRPB2, SIX4, SKIC2, SLA, SLA2, SLC25A6, SLC2A3, SLC49A3, SLC5A7, SLC5A8, SMCO3, SMLR1, SMPD1, SNRNP48, SNRPC, SNUPN, SOAT1, SPDYE2B, SPMIP10, SSR4, STOML2,
STRIT1, STX10, SULT1A4, SUMO4, TACR2, TBC1D3L, THSD1, THTPA, TIMM10B, TLE1, TMC2, TMCC1, TMEM171, TMEM217, TMIGD2, TNFAIP6, TNFRSF13C, TNFRSF19, TNFRSF8, TNNI1, TPSB2, TRIM77, TRIP4, TSHZ1, TTLL11,
TXNDC8, UGP2, UNC13C, UPK3BL2, VKORC1, WDR27, WDR87, WFDC8, WNT11, ZCWPW2, ZKSCAN1, ZNF441, ZNF492, ZNF534, ZNF831

Silenced gene: MRPS35
